# Omeprazole_NCI-H23

Organism: Homo sapiens
Source: Harmonizome dataset Tahoe Therapeutics Tahoe 100M Perturbation Atlas
Set type: drug perturbation
Association: gene-drug perturbation associations by differential expression of gene following drug perturbation
Measurement: gene expression by RNA-seq

Omeprazole perturbation in NCI-H23 cell line (Tahoe Therapeutics)

Increased expression (100):
HSP90AB1, AKAP12, RAD51B, HNRNPA2B1, PDE4D, PABPC1, THSD4, MCL1, PRKDC, STAT1, SYNE2, EIF2AK2, GRAMD1B, IMMP2L, TPM3, ITGB1, LRPPRC, IGF1R, EEF1A1, ADAR, ERRFI1, CSDE1, ITPR2, YWHAZ, EXOC4,
ERC1, PPP6R3, TXNRD1, VCL, HNRNPU, TRIP12, TRIO, YWHAE, EEF2, AHNAK, NPM1, MACF1, XPO1, RIMS2, SPTBN1, SNRNP200, MYH9, PRKCE, PNPT1, BBX, CANX, SMAD3, HMGA2, PARP14, LDHA,
HNRNPA3, ELL2, MSH6, TAS2R14, ZBTB20, YBX3, FMNL2, RICTOR, UBR5, TOP2A, SMURF2, PCBP2, RRM2, USP34, TBC1D5, YAP1, ZFAND3, PDE10A, ANO6, BZW1, PGK1, TANC2, SIPA1L1, DNAJC5, RERE,
BNIP3L, PRELID2, EXT1, SFPQ, DYNC1H1, MED13L, CEP250, NCAPG2, SMCHD1, MKI67, CLTC, NF1, ZC3HAV1, TLN1, CHD4, CALM2, NCAPD2, DDX5, GNAI3, XRCC5, DST, OSMR, CSGALNACT1, KCNQ5, PHF3

Decreased expression (100):
- GAPDH (glyceraldehyde-3-phosphate dehydrogenase)
- TMSB10 (thymosin beta 10)
- RPL35A (ribosomal protein L35a)
- RPL37A (ribosomal protein L37a)
- RPS8 (ribosomal protein S8)
- RPLP1 (ribosomal protein lateral stalk subunit P1)
- RPS19 (ribosomal protein S19)
- MT2A (metallothionein 2A)
- RPL37 (ribosomal protein L37)
- RPS3 (ribosomal protein S3)
- RPL26 (ribosomal protein L26)
- PTMA (prothymosin alpha)
- RPL36 (ribosomal protein L36)
- RPS12 (ribosomal protein S12)
- TPT1 (tumor protein, translationally-controlled 1)
- RPLP2 (ribosomal protein lateral stalk subunit P2)
- RPL34 (ribosomal protein L34)
- RPS27 (ribosomal protein S27)
- HLA-B (major histocompatibility complex, class I, B)
- RPL23 (ribosomal protein L23)
- RPL5 (ribosomal protein L5)
- RPL9 (ribosomal protein L9)
- RPS21 (ribosomal protein S21)
- RPS29 (ribosomal protein S29)
- FTL (ferritin light chain)
- FTH1 (ferritin heavy chain 1)
- RPL31 (ribosomal protein L31)
- RPS6 (ribosomal protein S6)
- RPS10 (ribosomal protein S10)
- RPL35 (ribosomal protein L35)
- RPS27A (ribosomal protein S27a)
- RPL17-C18orf32 (RPL17-C18orf32 readthrough)
- EIF5B (eukaryotic translation initiation factor 5B)
- RPL12 (ribosomal protein L12)
- RPS15 (ribosomal protein S15)
- RPL38 (ribosomal protein L38)
- RPL28 (ribosomal protein L28)
- SEPTIN7 (septin 7)
- RPL36A (ribosomal protein L36a)
- WSB1 (WD repeat and SOCS box containing 1)
- RPS25 (ribosomal protein S25)
- EGR1 (early growth response 1)
- RPL8 (ribosomal protein L8)
- RPL27 (ribosomal protein L27)
- RPS17 (ribosomal protein S17)
- RPL19 (ribosomal protein L19)
- LOC102724023 (glutamine amidotransferase class 1 domain containing 3B)
- SLC2A3 (solute carrier family 2 member 3)
- PFN1 (profilin 1)
- PPDPF (pancreatic progenitor cell differentiation and proliferation factor)
- RPL7A (ribosomal protein L7a)
- ATP5F1E (ATP synthase F1 subunit epsilon)
- RPL30 (ribosomal protein L30)
- AKAP9 (A-kinase anchoring protein 9)
- PPIG (peptidylprolyl isomerase G)
- RPS20 (ribosomal protein S20)
- ANKRD12 (ankyrin repeat domain 12)
- RPL32 (ribosomal protein L32)
- P4HB (prolyl 4-hydroxylase subunit beta)
- RPS13 (ribosomal protein S13)
- ERO1A (endoplasmic reticulum oxidoreductase 1 alpha)
- S100A6 (S100 calcium binding protein A6)
- RPL18 (ribosomal protein L18)
- HLA-A (major histocompatibility complex, class I, A)
- CDK2AP2 (cyclin dependent kinase 2 associated protein 2)
- RPS14 (ribosomal protein S14)
- SRSF11 (serine and arginine rich splicing factor 11)
- LUC7L3 (LUC7 like 3 pre-mRNA splicing factor)
- RPS16 (ribosomal protein S16)
- IER3 (immediate early response 3)
- RPS24 (ribosomal protein S24)
- GOLGA4 (golgin A4)
- IKBIP (IKBKB interacting protein)
- IGF2 (insulin like growth factor 2)
- SLC25A37 (solute carrier family 25 member 37)
- RPL39 (ribosomal protein L39)
- RACK1 (receptor for activated C kinase 1)
- MAP1LC3B (microtubule associated protein 1 light chain 3 beta)
- LAMTOR5 (late endosomal/lysosomal adaptor, MAPK and MTOR activator 5)
- RPS23 (ribosomal protein S23)
- S100A11 (S100 calcium binding protein A11)
- ROMO1 (reactive oxygen species modulator 1)
- UQCRB (ubiquinol-cytochrome c reductase binding protein)
- MT1X (metallothionein 1X)
- MYL12B (myosin light chain 12B)
- UBA52 (ubiquitin A-52 residue ribosomal protein fusion product 1)
- SEC61G (SEC61 translocon subunit gamma)
- RPS26 (ribosomal protein S26)
- SEC24A (SEC24 homolog A, COPII component)
- IFITM3 (interferon induced transmembrane protein 3)
- RBM25 (RNA binding motif protein 25)
- ZCRB1 (zinc finger CCHC-type and RNA binding motif containing 1)
- PSMA7 (proteasome 20S subunit alpha 7)
- RAB7A (RAB7A, member RAS oncogene family)
- DCAF7 (DDB1 and CUL4 associated factor 7)
- RPL13A (ribosomal protein L13a)
- MARCKS (myristoylated alanine rich protein kinase C substrate)
- RPS4X (ribosomal protein S4 X-linked)
- RPS2 (ribosomal protein S2)
- ATP5MG (ATP synthase membrane subunit g)
